Organism: Homo sapiens
Source: Enrichr library LINCS L1000 Chem Pert
Set type: genes differentially expressed after treatment with a drug or compound
Resource: https://clue.io/

Up-regulated or higher (47):
ADAM11, AGK, ALDH3A2, ALDOB, ARHGAP33, ATF4, ATP2C1, ATXN2L, BABAM2, BHLHE40, BIRC2, BTN3A2, C11orf71, CA4, CACNG5, CAPN10, CASP6, CCNF, CD33, CLASP2, CLEC4A, CNTN2, CNTN5, COPS2, DHRS12,
DRD1, EBNA1BP2, EDNRB, ELP4, FDFT1, FRS2, GREM2, GTF2H3, HBB, HCFC2, HDAC6, KIAA0753, NR2F6, PMPCA, PNLIPRP2, PRCP, PTK2B, RAC2, RARB, ST3GAL6, STK10, TRIM13

Down-regulated or lower (48):
AGFG2, ALDH9A1, ALDOA, ANKRA2, AP1M2, ATP2B2, BSPRY, BTC, CACNA1I, CDK7, CFLAR, CLEC1B, COX7C, DDX28, DDX31, DNPH1, DPP6, DPY19L2P2, EDA2R, EED, EIF2B2, ELK4, EXT2, FKBP4, HFE,
JMJD7, KCNJ12, KLHL21, KNOP1, LILRB3, LOC100508797, MELK, NALF2, NFIL3, NQO2, PEX11A, PKLR, PLSCR2, PLXNA1, PPP1R14B, RFPL2, RFX1, RGS5, SERPINB13, SLC29A1, SLC38A7, SRC, SYNRG

Gene list: CPC006 HCC515 6H-BRD-K12184916-0.63
